Experiment: NME2 INDUCTION HUMAN GSE40194 CREEDSID GENE 2959 UP
Species: Homo sapiens
Database: ChEA3 benchmark signatures
Content: genes that go up after a single transcription factor is knocked out, knocked down or overexpressed (GEO study)

Genes (285):
RPL21, BEX3, CKLF, SCD, ROMO1, ISG15, HJURP, HINT1, SNRPG, SF3B6, DYNLL1, RNF213, OASL, SFT2D1, RPS25, LASP1, HINT3, MX1, ATP6V1F, HLA-B, UQCC2, FAU, GAPDH, RPL18, PEPD,
CSTB, COX5B, RPL17, CALM3, MGST3, SEC61G, SPIRE2, NACA4P, WDR83OS, FUBP3, SSR4, GDF15, PLAAT4, MYL6, ANXA2P3, MRPL22, RPL19, ZFAS1, GLRX, HNRNPA1P10, LSM2, SHCBP1, IFIT1, PSME2, RPL11,
PLIN3, H2AC20, IFITM2, POLE4, RPL13AP20, ATP5F1E, DDIT4, MFGE8, ARPC3, S100A4, UXT, IFI27, RPS27, CEBPB, RPL36AL, IER3, ZNF394, OST4, GNAS, SMIM26, RPL35A, TMA7, RPL23, TUBB4B, SCARB2,
HSP90B1, HSD17B7, USP18, COX7C, RPS15A, RPS11, TBCA, SRGN, GNB1, MT1A, PPP2R1A, OAS3, CXCL8, CYB5A, SPATS2L, GCNT3, NPC2, NT5C3A, ALPP, ENY2, ABCC3, COX7A2, CXCL10, BCAP31, SPINT2,
COX4I1, GADD45A, KRTCAP2, FCAR, PRDX5, ISG20, IFI35, MRPL17, DMAC2, TIMP1, RPL26, SOD2, SQSTM1, HSPE1, DDX51, RPN1, NDUFAB1, SAMD9, NOL7, DBI, EMC7, CCBE1, POLR2I, ZC3H12A, PGD,
CFB, RPL24, S100A6, HNRNPAB, MYH9, NDUFA12, ATP6V0E1, CDC25B, RPL27A, KCNH6, CST3, AOC4P, CCL2, UBAP1, RPL9, GLRX5, HLA-H, ADM, ATP5F1EP2, PATL1, SAE1, MANF, IFITM1, PSMB7, FLNB,
KRT7, DDOST, CKAP4, PUF60, COX6A1, RBX1, NNMT, DUSP19, SNHG6, HELZ2, PSMB10, NDUFS4, BCL2L13, XTBD1, RCC2, LAMTOR2, TRAFD1, LY6E, TMEM258, HNRNPA2B1, PSMB5, RPS13, SAT1, ZMAT3, UQCRQ,
LAMTOR5, TMEM219, HLA-E, TOMM6, ITM2C, EID2B, PAPPA, LGALS3BP, SLIRP, LDLR, SNRPF, IFIT3, SEM1, MRPS17, NDUFB2, MYL12B, RPL27, TK1, TMEM256, TOMM7, IFIT2, PEBP1, HERC5, MRPL33, B4GALT5,
ATF4, WARS1, CTSL, CKS2, TXN, PSMB4, SF3B2, AMY1C, IDO1, RABAC1, YBX1, PSME1, IFNB1, CCL5, NOP10, EEF2, MT2A, CDAN1, RPS27L, ANKLE2, RPS19, BLZF1, B2M, RIGI, ACTN1,
RPL35, HLA-F, LGALS1, SERPINE1, TNIP1, SUPT5H, DDT, RPL18A, RAD23A, RPS18, VMP1, SEC11A, PTRH2, TMEM205, AKR1C3, ENO1, COL5A1, ALDH2, RPL39, TOB1, IFITM3, ARL16, CLIC1, RPS12, ZNFX1,
MAT2A, CA12, GPX2, DAD1, SIK1, TRIM25, TRIM22, RPS8, FBL, TGM2, TMSB10, IRAK2, SMAD3, VEZF1, RPL13AP6, UBA52, FTH1P3, H2BC12, PARP14, RPLP1, CEBPD, STAT2, PFDN5, SRXN1, DDX3X,
TMEM51, RPS3, RPL31, RACK1, TAP1, MYADM, CKS1B, OAZ1, RAMP2-AS1, C1QBP
